Organism: Homo sapiens
Source: Harmonizome dataset LINCS L1000 CMAP Signatures of Differentially Expressed Genes for Small Molecules
Set type: small molecule perturbation
Association: gene-small molecule associations by differential expression of gene following small molecule perturbation
Measurement: gene expression by L1000 assay

Increased expression (121):
- 1060P11.3
- AARS1 (alanyl-tRNA synthetase 1)
- ADGRG1 (adhesion G protein-coupled receptor G1)
- ANPEP (alanyl aminopeptidase, membrane)
- APBB2 (amyloid beta precursor protein binding family B member 2)
- ARHGEF2 (Rho/Rac guanine nucleotide exchange factor 2)
- ASNS (asparagine synthetase (glutamine-hydrolyzing))
- ATF3 (activating transcription factor 3)
- ATF4 (activating transcription factor 4)
- ATF6 (activating transcription factor 6)
- ATP2B1 (ATPase plasma membrane Ca2+ transporting 1)
- BHLHE40 (basic helix-loop-helix family member e40)
- BTG1 (BTG anti-proliferation factor 1)
- CARS1 (cysteinyl-tRNA synthetase 1)
- CBS (cystathionine beta-synthase)
- CCDC92 (coiled-coil domain containing 92)
- CCN1 (cellular communication network factor 1)
- CCNG2 (cyclin G2)
- CD55 (CD55 molecule (Cromer blood group))
- CDKN1A (cyclin dependent kinase inhibitor 1A)
- CEACAM5 (CEA cell adhesion molecule 5)
- CEMIP (cell migration inducing hyaluronidase 1)
- CEP15 (centrosomal protein 15)
- CHAC1 (ChaC glutathione specific gamma-glutamylcyclotransferase 1)
- CHIC2 (cysteine rich hydrophobic domain 2)
- CLDN3 (claudin 3)
- CLIC4 (CLIC family member 4)
- COL6A3 (collagen type VI alpha 3 chain)
- CREM (cAMP responsive element modulator)
- CSNK1A1 (casein kinase 1 alpha 1)
- CTH (cystathionine gamma-lyase)
- DDIT3 (DNA damage inducible transcript 3)
- DDIT4 (DNA damage inducible transcript 4)
- DHCR7 (7-dehydrocholesterol reductase)
- DUSP1 (dual specificity phosphatase 1)
- DUSP6 (dual specificity phosphatase 6)
- EGR1 (early growth response 1)
- ENPP1 (ectonucleotide pyrophosphatase/phosphodiesterase 1)
- ETS1 (ETS proto-oncogene 1, transcription factor)
- F3 (coagulation factor III, tissue factor)
- FHL2 (four and a half LIM domains 2)
- FOSL2 (FOS like 2, AP-1 transcription factor subunit)
- FST (follistatin)
- GADD45A (growth arrest and DNA damage inducible alpha)
- GADD45B (growth arrest and DNA damage inducible beta)
- GARS1 (glycyl-tRNA synthetase 1)
- GOT1 (glutamic-oxaloacetic transaminase 1)
- GRB10 (growth factor receptor bound protein 10)
- GTPBP2 (GTP binding protein 2)
- GUSBP3 (GUSB pseudogene 3)
- HBB (hemoglobin subunit beta)
- HBP1 (HMG-box transcription factor 1)
- HERPUD1 (homocysteine inducible ER protein with ubiquitin like domain 1)
- HMGCS1 (3-hydroxy-3-methylglutaryl-CoA synthase 1)
- HMOX1 (heme oxygenase 1)
- HSPA13 (heat shock protein family A (Hsp70) member 13)
- HYOU1 (hypoxia up-regulated 1)
- IER3 (immediate early response 3)
- IER5 (immediate early response 5)
- IFI27 (interferon alpha inducible protein 27)
- IFITM1 (interferon induced transmembrane protein 1)
- IFRD1 (interferon related developmental regulator 1)
- INHBA (inhibin subunit beta A)
- INSIG1 (insulin induced gene 1)
- IRF9 (interferon regulatory factor 9)
- JUNB (JunB proto-oncogene, AP-1 transcription factor subunit)
- KRT7 (keratin 7)
- LCN2 (lipocalin 2)
- LOX (lysyl oxidase)
- MAFF (MAF bZIP transcription factor F)
- MARCHF6 (membrane associated ring-CH-type finger 6)
- MARS1 (methionyl-tRNA synthetase 1)
- MSMO1 (methylsterol monooxygenase 1)
- NEAT1 (nuclear paraspeckle assembly transcript 1)
- NEBL (nebulette)
- NFIL3 (nuclear factor, interleukin 3 regulated)
- NFKBIA (NFKB inhibitor alpha)
- NPC1 (NPC intracellular cholesterol transporter 1)
- NR4A2 (nuclear receptor subfamily 4 group A member 2)
- PAWR (pro-apoptotic WT1 regulator)
- PCK2 (phosphoenolpyruvate carboxykinase 2, mitochondrial)
- PDGFRA (platelet derived growth factor receptor alpha)
- PHGDH (phosphoglycerate dehydrogenase)
- PHLDA1 (pleckstrin homology like domain family A member 1)
- PKIG (cAMP-dependent protein kinase inhibitor gamma)
- PLAU (plasminogen activator, urokinase)
- PMAIP1 (phorbol-12-myristate-13-acetate-induced protein 1)
- POLD4 (DNA polymerase delta 4, accessory subunit)
- PPP1R15A (protein phosphatase 1 regulatory subunit 15A)
- PRKCI (protein kinase C iota)
- PSAT1 (phosphoserine aminotransferase 1)
- RIOK3 (RIO kinase 3)
- ROBO1 (roundabout guidance receptor 1)
- S100A2 (S100 calcium binding protein A2)
- S100A9 (S100 calcium binding protein A9)
- S100P (S100 calcium binding protein P)
- SARS1 (seryl-tRNA synthetase 1)
- SCD (stearoyl-CoA desaturase)
- SERINC3 (serine incorporator 3)
- SERPINA1 (serpin family A member 1)
- SERPINE1 (serpin family E member 1)
- SHMT2 (serine hydroxymethyltransferase 2)
- SLC35A3 (solute carrier family 35 member A3)
- SLC3A2 (solute carrier family 3 member 2)
- SLC7A11 (solute carrier family 7 member 11)
- SQSTM1 (sequestosome 1)
- STC2 (stanniocalcin 2)
- SYNJ2 (synaptojanin 2)
- TARS1 (threonyl-tRNA synthetase 1)
- TERF2IP (TERF2 interacting protein)
- TF (transferrin)
- THBS1 (thrombospondin 1)
- TM4SF1 (transmembrane 4 L six family member 1)
- TSC22D3 (TSC22 domain family member 3)
- UPP1 (uridine phosphorylase 1)
- VEGFA (vascular endothelial growth factor A)
- WARS1 (tryptophanyl-tRNA synthetase 1)
- XBP1 (X-box binding protein 1)
- YARS1 (tyrosyl-tRNA synthetase 1)
- ZFP36 (ZFP36 zinc finger CCCH-type)
- ZFP36L1 (ZFP36 like 1 zinc finger CCCH-type)

Decreased expression (67):
- A2M (alpha-2-macroglobulin)
- AGPAT5 (1-acylglycerol-3-phosphate O-acyltransferase 5)
- ANKRD10 (ankyrin repeat domain 10)
- ATMIN (ATM interactor)
- C3 (complement C3)
- CAV1 (caveolin 1)
- CAV2 (caveolin 2)
- CCND1 (cyclin D1)
- CDC25A (cell division cycle 25A)
- CDK6 (cyclin dependent kinase 6)
- CPOX (coproporphyrinogen oxidase)
- CTDSPL (CTD small phosphatase like)
- CXCL13 (C-X-C motif chemokine ligand 13)
- DDX52 (DExD-box helicase 52)
- DNAJA1 (DnaJ heat shock protein family (Hsp40) member A1)
- DPH2 (diphthamide biosynthesis 2)
- DUSP4 (dual specificity phosphatase 4)
- ETFB (electron transfer flavoprotein subunit beta)
- FASTKD5 (FASTK mitochondrial RNA regulator 5)
- FAT1 (FAT atypical cadherin 1)
- FEN1 (flap structure-specific endonuclease 1)
- FGFR3 (fibroblast growth factor receptor 3)
- FUT4 (fucosyltransferase 4)
- GAL (galanin and GMAP prepropeptide)
- GAS2L1 (growth arrest specific 2 like 1)
- GAS7 (growth arrest specific 7)
- GLS (glutaminase)
- GNAL (G protein subunit alpha L)
- GNPTAB (N-acetylglucosamine-1-phosphate transferase subunits alpha and beta)
- GPRC5B (G protein-coupled receptor class C group 5 member B)
- GUCY1A1 (guanylate cyclase 1 soluble subunit alpha 1)
- H3-3B (H3.3 histone B)
- HNRNPA0 (heterogeneous nuclear ribonucleoprotein A0)
- HOXA10 (homeobox A10)
- HPGD (15-hydroxyprostaglandin dehydrogenase)
- HSPA8 (heat shock protein family A (Hsp70) member 8)
- HSPB8 (heat shock protein family B (small) member 8)
- KCTD12 (potassium channel tetramerization domain containing 12)
- KIAA0930 (KIAA0930)
- LDHB (lactate dehydrogenase B)
- MID1 (midline 1)
- MREG (melanoregulin)
- MTDH (metadherin)
- NETO2 (neuropilin and tolloid like 2)
- NT5DC2 (5'-nucleotidase domain containing 2)
- PMM2 (phosphomannomutase 2)
- PRKCA (protein kinase C alpha)
- PTCH1 (patched 1)
- PTGER4 (prostaglandin E receptor 4)
- RAB40B (RAB40B, member RAS oncogene family)
- REEP1 (receptor accessory protein 1)
- REEP5 (receptor accessory protein 5)
- RRM2 (ribonucleotide reductase regulatory subunit M2)
- S100A4 (S100 calcium binding protein A4)
- SIRPA (signal regulatory protein alpha)
- SPINK1 (serine peptidase inhibitor Kazal type 1)
- SPINK2 (serine peptidase inhibitor Kazal type 2)
- SPR (sepiapterin reductase)
- TLCD3A (TLC domain containing 3A)
- TLE1 (TLE family member 1, transcriptional corepressor)
- TLE4 (TLE family member 4, transcriptional corepressor)
- TMX4 (thioredoxin related transmembrane protein 4)
- TNS3 (tensin 3)
- TRIB1 (tribbles pseudokinase 1)
- TSPAN7 (tetraspanin 7)
- TST (thiosulfate sulfurtransferase)
- ZFP36L2 (ZFP36 like 2 zinc finger CCCH-type)

Gene list: BRD-K92241597_CHR 2797_HCT116_6.0_h_80.0_um
